# FAM229B

Organism: Homo sapiens
Source: Harmonizome dataset CM4AI KOLF21J CRISPRi Gene Perturbation Atlas
Set type: gene perturbation
Association: gene-gene perturbation associations by differential expression of gene A following perturbation of gene B
Measurement: gene expression by RNA-seq

family with sequence similarity 229 member B (NCBI Entrez Gene Database, 619208)

Increased expression (234):
SLCO1B3, TMEM176A, FGL2, PCDHB6, SOX14, PNMA5, SKOR2, KCNJ8, PDE7B, LILRB4, SPINK4, CD1D, BSND, SIX6, HLF, HLX, ALB, CARD18, SLC5A2, FAM167B, PROKR1, SLC46A3, SIGLEC7, GPR20, TAL2,
SLC22A9, CYP4A22, CLCF1, NPB, SPDEF, ZC2HC1B, CD34, DBH, ANKRD30A, LVRN, GSTT2, ASGR2, RFPL3, C11orf87, CACNG1, F9, F2, OC90, MMP20, ATOH8, MYO1A, VPREB3, COXFA4L3, CCDC198, STING1,
TMOD1, RD3, PDF, PROZ, SELL, REP15, GATA2, CATSPERZ, CFAP206, MUCL3, SPATA31G1, SPEGNB, PRR20G, MAP3K4-AS1, CSP2, DEFB109B, LOC124903233, SPAAR, OR52P1, PCDHGC4, LGSN, NPIPB8, FOSL2, ITK, CLDN2,
POMC, PCDHA2, FOXD1, TMEM229A, ATP13A4, FPR1, PRRG3, SCN10A, CBLN3, GDF7, ARHGAP15, BLNK, VCX3B, RGS21, CCR9, C1QTNF9, IL5, NPIPB9, NRN1, CYP2A6, WFDC1, GOLGA6C, HMGCS2, SLC52A1, FIBIN,
EMP1, COMP, SLC22A24, KLK15, TEX12, PRM1, POU1F1, MYH7B, ZNF132, MRLN, ZNF703, OR56A3, GP5, ARR3, CRYBB3, S100Z, CPSF4L, NANOGNB, KLK2, UTS2B, NYX, SLC25A30, C1orf105, INSL6, KCNA2,
MEIS1, FAM151A, ADRA2A, GOLGA8R, CCDC170, CSF1R, CDH22, RGS4, PTPN22, CALR3, KCNV1, OCM, ANKRD55, TPPP2, PLA2G12B, GPR62, PENK, CA5A, CFP, FNDC9, ADRA1B, FOSB, TECRL, DAND5, PIK3C2G,
ZBBX, ANGPTL5, PATE2, CLCA1, TSKS, LPO, LETM1, GRAPL, APOA1, SMYD1, PLA2G4E, OR9Q1, IRX1, CCDC154, PASD1, MS4A12, PSTPIP1, OSBPL7, BTN1A1, PYY, ATAD5, TIMM10, INTS3, ZNF853, CHL1,
AGGF1, PRKCG, ADA2, CNGB3, CHTF8, KCNJ3, PCDHB12, TRIM17, TDRD1, PFKFB1, CNTNAP5, JMY, HNRNPDL, RNF34, HNMT, C1orf115, MNT, LBHD1, C1QTNF12, SNRNP40, CCDC69, RFWD3, METTL22, CXCL12, ZNF878,
ARL6IP1, ARHGEF38, GPR78, NMBR, ELK1, ING2, DCTN4, DEXI, EFCAB10, PROX1, PON3, MASP1, IGFBP3, DERA, ARHGEF10, PIAS1, KCNB1, NCKAP5, ARID1B, COQ2, KCTD1, DHFR, PLA2G12A, NR2F6, CLDN20,
TMEM242, DHX33, MAST3, KLHDC9, THAP1, STEAP1, IL17RE, ATXN10, FTSJ1

Decreased expression (106):
DHX30 F11 PNCK CPXM1 EFEMP2 DNAH7 RBM34 TMEM102 STRIT1 TMEM184A ALDH1A1 EPX PADI4 CBFA2T3 CD86 EIF3CL NKPD1 LINC02798 FAM181B ACP4 RHCE FIMP1 GJD2 TLR5 LTBP2
CD96 CHADL MFAP4 SLCO1B1 B3GNT4 ITGB1BP2 MYL7 BATF2 ACSM1 NDNF C2CD4D CNTD1 TAPBPL MB SDR42E2 SLA2 MPZL2 GPR146 MAMDC4 ILDR2 FAM229B ZMYM1 WASHC3 HTR1D ME1
TAC4 CNOT11 UBAP1 PGBD5 MARVELD1 HSPA12A PPL BAZ1B IL23A ADGRA2 EFCAB12 DDA1 NBPF10 MYLK4 GALNTL6 SMIM24 L3MBTL4 PADI2 ZSCAN22 SULT1C2 ZNF536 DCHS2 DYNC1I1 ADH5 SF3B6
TPGS2 CABYR AARS2 LRRTM1 ALDH4A1 GPER1 FBXO43 METTL3 TFRC ZNF652 KLK1 BLOC1S5 MTHFD1L NMNAT3 PHLDB3 PSMD4 IQCE GPC6 EVA1B C6orf141 ZER1 CHAC1 AMFR CYB5R1 C19orf25
ANXA11 NICN1 SCN8A NEFL CTBP2 INO80
